Organism: Homo sapiens
Source: Harmonizome dataset CM4AI KOLF21J CRISPRi Gene Perturbation Atlas
Set type: gene perturbation
Association: gene-gene perturbation associations by differential expression of gene A following perturbation of gene B
Measurement: gene expression by RNA-seq

Increased expression (353):
NMB, CAGE1, PWWP2B, BHLHE41, TMEM132A, FASTKD5, COL2A1, TFCP2L1, HERPUD1, THAP3, B4GALNT4, JCAD, IFITM10, CFAP46, APOBEC3D, C19orf81, ARRDC3, ZNF484, FAM89B, ENO4, CUL4B, PDK2, PCSK9, ZNF154, TNNI3K,
IQCH, TULP1, SLC25A53, PAQR9, CDH7, WDR45, QKI, SOX15, OPRD1, ZNF888, PDZD7, RUNDC3A, MICALL2, CYB561D2, MYO7A, CARD10, MEGF9, ZNF502, ZNF503, ZNF491, PNMA6A, ELL, PI15, ZNF200, DHDH,
OR2A42, GIP, SCO2, RBM11, QRFPR, USP50, ZSCAN20, NALCN, GMFG, TNS1, RGPD8, ADGRG3, MOGAT1, KCNIP2, KIAA2012, ZNF343, ZNF324B, TIMM9, FOXL2NB, FAM89A, CACNB1, PTGER2, ZNF800, DDR2, CHGB,
RPP38, ASMT, ASB18, ASB16, CNN1, FABP6, PMFBP1, ARSD, MNS1, ZNF792, GADL1, PPT2, KIF25, KNDC1, SLC61A1, PNMA8A, BICDL2, SELENOM, H2AC21, CARMIL2, ESS2, NIPSNAP2, ACAP3, MCHR2, GRAMD1C,
FDXACB1, PITHD1, PNLIPRP2, DNAAF1, LMNTD2, ACSL5, TTLL13, MTARC2, TMSB15C, THSD8, STRIT1, SPMIP3, C10orf143, DYNLT5, TMEM269, DEUP1, CFAP161, CFAP68, ODAD4, CFAP300, DNAAF8, BBOF1, TENT5C, SKIC2, ASB6,
SMTNL2, STYK1, TMEM17, NR1I2, ENOSF1, DOLK, ARHGAP9, CLIP3, NPHP4, MAG, SLC25A18, PANX2, PCDHB12, ARL5C, NCAN, RHBDL2, MEP1B, AKR1E2, ZNF778, VSIG1, HTR3C, HSPA12B, UBE2QL1, PRDM6, PROM1,
HNF1A, ZNF350, SPA17, ATP2B2, FAM186B, C19orf47, C1QTNF4, ARHGEF33, ZNF23, GZMM, P2RY8, GPR108, PSORS1C2, MATN3, CCL28, TMEM132E, GABRB1, HDAC10, EXTL1, ZNF541, CDC20B, ADCY7, TNR, GRK5, ADORA1,
FAM50B, NAALADL1, KRT222, GET4, PCDHGB7, GP1BA, MRPL48, PARG, EXOSC4, ZNF823, SHOX, FZD8, ANKRD13B, PDGFRA, ARL10, ZKSCAN4, LIG4, C11orf65, ELN, NMI, NBPF9, CPQ, DCAF12L1, DCLK2, CDHR5,
JAKMIP1, MOK, PAH, ANAPC2, C3orf62, LDLRAD2, EFCAB12, N4BP2L1, NAT1, HLA-G, SLC22A2, CDADC1, KCP, PLA2G3, PATL2, SYT5, GCNT7, EIF4EBP3, MOG, GTF2H4, IL20RA, FRAT1, CD248, TTC9C, PCDH12,
MRI1, PROK2, KLK8, AVIL, ZNF276, VSTM5, LY96, RWDD2A, KBTBD4, ZNF750, CYP4X1, ART3, NT5E, NOXRED1, RUMY1, MYO1H, ISLR2, TBL2, GPRASP1, ICAM1, GLE1, DNAH7, AMACR, GRIK3, MLKL,
RGPD5, MICB, SLC27A1, PTK6, IL6R, RHD, KLHDC8B, RSPH3, NRXN2, GMPPB, ITIH4, IL32, CFAP58, GAD2, GPA33, ITPRIPL1, OTOGL, EPN3, SLC28A1, RADIL, TRPM8, SLC8A3, RPP14, WFDC10B, SEC31B,
CLPSL2, KCNH6, ENKD1, USP30, SFN, PAFAH1B3, SEPTIN4, HECTD3, IFIT3, TNIK, SMDT1, DUS1L, E2F4, ATP6AP2, HSP90B1, SURF6, ZNF101, MINPP1, COL6A2, CEP44, EIF5AL1, TERT, DNAJC9, EYA2, ZNF25,
ZNF266, SPACA6, FCSK, CTR9, SLC2A10, ATP2C2, BTBD8, ZNF234, SPSB2, RGS7, RAPGEFL1, ZNF814, PTGES, IKBKB, USP25, BLTP1, MTRFR, SLC29A4, ASPSCR1, RXYLT1, PPP3R1, LSM12, RPS6KA3, PYM1, CNOT11,
POLR1C, LRRC20, MIGA1, ZMAT4, NUDT5, ETFA, IGSF23, SATB2, HRK, CMTR2, TMEM151B, EGFR, STAC2, SMTNL1, ZNF568, ABCG1, DCX, RNF166, SAMD4A, ZBTB49, ZNF16, KIF21B, HECTD2, COQ8A, HS6ST2,
HSF1, NSMCE2, JUND

Decreased expression (170):
CHMP1A, NFKB1, CLASRP, SLC49A4, TMEM259, SEC22B, NAA38, ZNF74, YPEL3, PNPLA4, TBCEL, PITPNM1, PPP1R15A, TAS2R4, PCDHGA10, RYR3, IL12RB2, LRP10, ANXA4, CYB5R2, VEGFA, ANKRD44, RASSF7, BFSP1, ANKS3,
FBLN2, LRRC2, SLC30A1, CEP152, PPP1R18, MOCS3, NR1H2, BBS2, SLC50A1, PRRG3, HIP1R, SLC1A2, MAN1C1, ZNF79, PIP4P1, RUSF1, HAPSTR1, METTL25B, H4C11, QTGAL, COMMD7, TRIM38, IFNGR1, CTU2, OAF,
COG8, C1QL1, PRR14, CCDC125, STK25, MTMR10, OCLN, TONSL, MIMS2, C10orf88, RASGRP1, AHR, TADA2B, KLRG1, TMEM179B, PRKACA, NEK6, GABRP, MEPCE, GNG2, PPCS, MAPK3, SHARPIN, SORBS3, MAP10,
ZNF414, NR1D2, NLE1, INTS12, FGF1, KBTBD8, CYP3A5, MAPKAPK2, MTCP1, TBC1D25, CRYBG3, MAPK8IP1, PLXND1, OMA1, AGPAT2, AK4, ZNF724, APEH, AGTPBP1, ERRFI1, BACE2, USP53, MBOAT1, MCOLN2, MXD4,
PCGF2, PRXL2C, NDUFS6, RGS9, SLC48A1, SMAD1, SEL1L, RABEP2, RTL8B, PTPN5, PI4KB, TMEM242, PLEKHH2, HERC6, LGI4, NKRF, HMCES, FST, SDC3, TAB1, REL, TNXB, TAFAZZIN, SHOC1, ARHGAP6,
YKT6, MDFIC, CARD19, TRMT5, GOLGA1, ABHD2, MAPKAP1, PSMD2, SLC38A2, GSE1, FEZ1, SEZ6L2, SLBP, CEBPZOS, DBI, ATRAID, MTARC1, PRKCE, RAPGEF5, SELENOP, TMEM91, CDC42EP2, HMGA2, EPB41L4A, SCYL1,
ARSL, GPR137, KCTD13, ZNF594, SARDH, PRRT3, TIPE1, VGLL3, MAF, KIF27, CCDC144A, GMPR2, SLC35B4, N4BP2, PDRG1, TTK, TMEM80, MRPL23, ASPHD1, ZNF638

Gene set: ARCN1
archain 1. This gene maps in a region, which include the mixed lineage leukemia and Friend leukemia virus integration 1 genes, where multiple disease-associated chromosome translocations occur. It is an intracellular protein. Archain sequences are well conserved among eukaryotes and this protein may play a fundamental role in eukaryotic cell biology. It has similarities to heat shock proteins and clathrin-associated proteins, and may be involved in vesicle structure or trafficking. [provided by RefSeq, Jul 2008] (NCBI Entrez Gene Database, 372)
